Set: GSE149468 Fasting-12Hrs Mm Brain
Species: Homo sapiens
Database: Enrichr library Diabetes Perturbations GEO 2022
Study: GSE149468
Set type: genes differentially expressed in disease samples or models against controls
Resource: https://appyters.maayanlab.cloud/#/Gene_Expression_T2D_Signatures

Up-regulated or higher (186):
CHMP4C, EDARADD, CHRNA1, GUCY2F, TMEM74, SLFN5, SP140, NEB, EIF4EBP2, MECOM, SLC16A5, PPEF1, DNAH12, MYO5C, NEK4, CENPH, CCDC82, VPS13C, APOL6, LRP2BP, SPRTN, FRMD7, SSTR4, PLN, NAPSA,
SLC23A1, RPS6KA5, ARHGAP5, C1QTNF3, CNTN5, GUCY1A2, MMRN2, ANKRD53, EPHA6, GPR55, FERMT1, IRS1, DNAH11, SPATA6, LRRIQ1, PCDHGA5, NEK2, KIF20A, ADAMTS3, POU6F2, MBNL3, PCDHA6, ADNP, WNT2B, CASP4,
CCDC170, PCDHAC2, TIGIT, PCDHGA11, GALNT12, PAPOLB, LEPR, SMC1B, GPR135, ZKSCAN7, ADAM21, SLC16A14, TBC1D8B, CC2D2B, OPRD1, KCNJ15, COL14A1, LRTM1, FAT4, BNC2, MYH6, PCDHGB4, FREM2, MAP3K15, CDNF,
EML6, PTK6, FREM1, TIPE3, KIF18B, DGKQ, PCDHGA4, UPB1, ZDHHC23, PABPC1L, SNED1, ITGA1, PSTPIP2, GK5, PCDHGB6, CD300LF, ARSJ, RBL1, NLRC5, CNGA3, KRT80, LRAT, SSTR1, ARHGAP11A, TSSK4,
FSIP1, TLL1, NANP, ATAD2B, TNFRSF18, NEK10, SEC14L5, SNURF, NLRC4, RIPPLY3, ONECUT3, PCDHGA2, EYA4, ZBED6, KIF7, RBM38, CFAP44, DNMBP, CRX, TBX5, PCDHGB1, PCDHGA9, ADAMTS6, HTR2A, CCDC110,
LAX1, LYST, CIITA, GSE1, RAG2, MOAP1, PCDHGA10, RYR3, PRICKLE3, MFRP, KCNK9, KIF13B, KLHL28, KCNE4, HCN4, DDIAS, CCDC187, CAPS2, EPYC, PRAM1, GPR183, COL6A6, GPR35, EFNA5, COL4A4,
TLR5, LGI4, IGSF10, PRKG1, MMP12, CENPI, PLCXD3, FNDC1, CNTNAP3, NDST1, CKAP2, ADAMTS8, BTBD7, GRAMD1C, FLT4, ADAM18, PCDHGB7, DCC, AK9, B3GNT2, LTBP2, ANKK1, RGS22, SLC25A30, LANCL3,
FAM120C, SAMD5, LRRIQ3, CDCA2, PCDHA11, ECM2, PAPLN, ADAMTS7, CCDC85C, TSTD2, ANO5

Down-regulated or lower (169):
AGRP ALX3 AMHR2 ANKRD66 APOBEC2 APOC1 APOF ASB10 ASGR1 ATF3 ATP8B3 B3GNT4 BPIFB3 C1QL4 C5AR1 CAPN11 CCDC24 CCL17 CCR10 CD101 CD7 CD72 CEACAM3 CEL CELA2A
CELA3B CLDN7 CLEC3B CLPS CPA1 CRACR2A CRYBB1 CRYBB3 CTCFL CTRB1 DAPL1 DBH DMBX1 EFCAB10 EPCAM EPSTI1 EVI2B EVX1 FAM178B FCMR FFAR2 FOXS1 FSD2 FUT2 FXYD3
GABRR1 GABRR2 GATA3 GCHFR GCNT3 GDF1 GEM GLB1L2 GNG13 GP2 GPR160 GPR50 GSX1 HCST HOXA5 HOXB2 HOXB5 HS3ST6 HSD17B2 IDI2 IGFLR1 INSL6 INSM2 ITGAE ITGB6
KLK1 KLKB1 KRT27 LGALS1 LHFPL1 LRRC17 LRRC46 LST1 LTC4S MAEL MANSC4 MORN5 MPZ MRAP MYBPHL MYL1 MYL3 NANOS3 NPB NRL OAZ3 OBP2A OPTC P2RX5 PARPBP
PAX1 PAX8 PDIA2 PGAM2 PLIN1 PNLIPRP1 POU1F1 POU2F3 PPM1N PRDM6 PRSS2 PRSS8 PSMB9 PSPN PTGER2 PTH2 RIIAD1 RIPK3 RNASE1 RNASE10 RNASEH2C ROPN1L RPGRIP1 RSPO1 RUFY4
RUNX3 S100A9 SAP25 SEC14L4 SFTPC SIM2 SLC22A2 SLC5A8 SLC6A5 SMIM22 SNCG SNRPG SOCS1 SPAG17 SPATA21 SPEM1 SPINK1 STRA8 SVEP1 SYCN TCF24 TEKT4 TFAP2C TFF2 TMEM171
TMEM45A TNNI2 TPH2 TPSG1 TRIM54 TRIML2 TTC29 TUBAL3 UCMA UCN UPK3A USP50 VWA7 WFIKKN1 WNT11 WT1 ZAR1 ZAR1L ZGLP1
